Gene set: CPC002 HA1E 6H-pp 1-10.0
Species: Homo sapiens
Database: Enrichr library LINCS L1000 Chem Pert
Set type: genes differentially expressed after treatment with a drug or compound
Resource: https://clue.io/

Up-regulated or higher (104):
- PPIA (peptidylprolyl isomerase A)
- HAX1 (HCLS1 associated protein X-1)
- NPAS2 (neuronal PAS domain protein 2)
- ADD3 (adducin 3)
- CHRD (chordin)
- WIPI1 (WD repeat domain, phosphoinositide interacting 1)
- MCOLN1 (mucolipin TRP cation channel 1)
- ITGB4 (integrin subunit beta 4)
- IGFBP1 (insulin like growth factor binding protein 1)
- ATAD2 (ATPase family AAA domain containing 2)
- CYP2W1 (cytochrome P450 family 2 subfamily W member 1)
- ERG (ETS transcription factor ERG)
- EIF3A (eukaryotic translation initiation factor 3 subunit A)
- COX7A2 (cytochrome c oxidase subunit 7A2)
- RASGRF1 (Ras protein specific guanine nucleotide releasing factor 1)
- CASKIN2 (CASK interacting protein 2)
- TCF12 (transcription factor 12)
- APRT (adenine phosphoribosyltransferase)
- EID1 (EP300 interacting inhibitor of differentiation 1)
- ZSCAN2 (zinc finger and SCAN domain containing 2)
- MFNG (MFNG O-fucosylpeptide 3-beta-N-acetylglucosaminyltransferase)
- CCR3 (C-C motif chemokine receptor 3)
- INTS9 (integrator complex subunit 9)
- INHBE (inhibin subunit beta E)
- APOA1 (apolipoprotein A1)
- IGFBP2 (insulin like growth factor binding protein 2)
- GAR1 (GAR1 ribonucleoprotein)
- MTMR7 (myotubularin related protein 7)
- DHRS12 (dehydrogenase/reductase 12)
- NFIB (nuclear factor I B)
- SYNRG (synergin gamma)
- FAM53B (family with sequence similarity 53 member B)
- AGK (acylglycerol kinase)
- ZSCAN5A (zinc finger and SCAN domain containing 5A)
- CD4 (CD4 molecule)
- FERMT2 (FERM domain containing kindlin 2)
- RASA1 (RAS p21 protein activator 1)
- ANAPC5 (anaphase promoting complex subunit 5)
- EHD2 (EH domain containing 2)
- ZSCAN18 (zinc finger and SCAN domain containing 18)
- ATF4 (activating transcription factor 4)
- ATP2C1 (ATPase secretory pathway Ca2+ transporting 1)
- ATP2A3 (ATPase sarcoplasmic/endoplasmic reticulum Ca2+ transporting 3)
- CUL5 (cullin 5)
- B4GALT7 (beta-1,4-galactosyltransferase 7)
- DLGAP2 (DLG associated protein 2)
- ITPR3 (inositol 1,4,5-trisphosphate receptor type 3)
- HBB (hemoglobin subunit beta)
- CBLL1 (Cbl proto-oncogene like 1)
- BTG3 (BTG anti-proliferation factor 3)
- RAB27A (RAB27A, member RAS oncogene family)
- GPC4 (glypican 4)
- BMAL1 (basic helix-loop-helix ARNT like 1)
- CAMK2B (calcium/calmodulin dependent protein kinase II beta)
- AURKA (aurora kinase A)
- TAF6 (TATA-box binding protein associated factor 6)
- ADSL (adenylosuccinate lyase)
- NR1H2 (nuclear receptor subfamily 1 group H member 2)
- AGFG2 (ArfGAP with FG repeats 2)
- C2CD5 (C2 calcium dependent domain containing 5)
- GP2 (glycoprotein 2)
- ACOX1 (acyl-CoA oxidase 1)
- HTR3A (5-hydroxytryptamine receptor 3A)
- PHC1 (polyhomeotic homolog 1)
- CCNA2 (cyclin A2)
- GABBR2 (gamma-aminobutyric acid type B receptor subunit 2)
- NRSN2 (neurensin 2)
- PCDH1 (protocadherin 1)
- GRM4 (glutamate metabotropic receptor 4)
- CAPN10 (calpain 10)
- NPAS1 (neuronal PAS domain protein 1)
- ACKR4 (atypical chemokine receptor 4)
- CDC45 (cell division cycle 45)
- FBXL12 (F-box and leucine rich repeat protein 12)
- PAF1 (PAF1 component of Paf1/RNA polymerase II complex)
- AMOT (angiomotin)
- ATP5PD (ATP synthase peripheral stalk subunit d)
- CLEC4A (C-type lectin domain family 4 member A)
- BEX4 (brain expressed X-linked 4)
- CYTH1 (cytohesin 1)
- TBC1D31 (TBC1 domain family member 31)
- ADCY3 (adenylate cyclase 3)
- NCR1 (natural cytotoxicity triggering receptor 1)
- DPT (dermatopontin)
- ALOX5AP (arachidonate 5-lipoxygenase activating protein)
- GET1 (guided entry of tail-anchored proteins factor 1)
- CD55 (CD55 molecule (Cromer blood group))
- OCM2 (oncomodulin 2)
- ATP6V0A2 (ATPase H+ transporting V0 subunit a2)
- COPS8 (COP9 signalosome subunit 8)
- GAD2 (glutamate decarboxylase 2)
- BTF3P11 (basic transcription factor 3 pseudogene 11)
- TMEM267 (transmembrane protein 267)
- NRTN (neurturin)
- ARTN (artemin)
- POLR2I (RNA polymerase II subunit I)
- EIF4G3 (eukaryotic translation initiation factor 4 gamma 3)
- NRP2 (neuropilin 2)
- CLPP (caseinolytic mitochondrial matrix peptidase proteolytic subunit)
- CAPN1 (calpain 1)
- DCAF11 (DDB1 and CUL4 associated factor 11)
- ZSWIM1 (zinc finger SWIM-type containing 1)
- FZD9 (frizzled class receptor 9)
- IL12A (interleukin 12A)

Down-regulated or lower (117):
- FNBP1 (formin binding protein 1)
- SMNDC1 (survival motor neuron domain containing 1)
- CUL5 (cullin 5)
- IKBKB (inhibitor of nuclear factor kappa B kinase subunit beta)
- ANXA11 (annexin A11)
- CUL4B (cullin 4B)
- FAM149B1 (family with sequence similarity 149 member B1)
- CYP3A43 (cytochrome P450 family 3 subfamily A member 43)
- AASS (aminoadipate-semialdehyde synthase)
- ATP2C1 (ATPase secretory pathway Ca2+ transporting 1)
- RAB11FIP2 (RAB11 family interacting protein 2)
- HAVCR1 (hepatitis A virus cellular receptor 1)
- DYNC1I1 (dynein cytoplasmic 1 intermediate chain 1)
- CCR9 (C-C motif chemokine receptor 9)
- ACTG1 (actin gamma 1)
- NQO2 (N-ribosyldihydronicotinamide:quinone dehydrogenase 2)
- MOG (myelin oligodendrocyte glycoprotein)
- GP2 (glycoprotein 2)
- CDC14B (cell division cycle 14B)
- DOCK5 (dedicator of cytokinesis 5)
- RUVBL1 (RuvB like AAA ATPase 1)
- GTF2E2 (general transcription factor IIE subunit 2)
- LINC01565 (long independently transcribed non-coding RNA 1565)
- SUB1 (SUB1 regulator of transcription)
- CLN8 (CLN8 transmembrane ER and ERGIC protein)
- ABHD2 (abhydrolase domain containing 2, acylglycerol lipase)
- CTTN (cortactin)
- CALM1 (calmodulin 1)
- NOSIP (nitric oxide synthase interacting protein)
- ENPP1 (ectonucleotide pyrophosphatase/phosphodiesterase 1)
- DPP6 (dipeptidyl peptidase like 6)
- SLC5A6 (solute carrier family 5 member 6)
- ADK (adenosine kinase)
- CDC40 (cell division cycle 40)
- DKK3 (dickkopf Wnt signaling pathway inhibitor 3)
- DRAM1 (DNA damage regulated autophagy modulator 1)
- C3 (complement C3)
- BAHCC1 (BAH domain and coiled-coil containing 1)
- CEP131 (centrosomal protein 131)
- FGA (fibrinogen alpha chain)
- HLA-DRA (major histocompatibility complex, class II, DR alpha)
- HGF (hepatocyte growth factor)
- BBIP1 (BBSome interacting protein 1)
- CHI3L1 (chitinase 3 like 1)
- BLVRB (biliverdin reductase B)
- LPGAT1 (lysophosphatidylglycerol acyltransferase 1)
- EPHA2 (EPH receptor A2)
- PAIP1 (poly(A) binding protein interacting protein 1)
- OR10J1 (olfactory receptor family 10 subfamily J member 1)
- PSMD9 (proteasome 26S subunit, non-ATPase 9)
- SINHCAF (SIN3-HDAC complex associated factor)
- JADE2 (jade family PHD finger 2)
- KDELR2 (KDEL endoplasmic reticulum protein retention receptor 2)
- RFC2 (replication factor C subunit 2)
- ANKRA2 (ankyrin repeat family A member 2)
- HOMER2 (homer scaffold protein 2)
- CFLAR (CASP8 and FADD like apoptosis regulator)
- BIN1 (bridging integrator 1)
- BRD3 (bromodomain containing 3)
- YWHAE (tyrosine 3-monooxygenase/tryptophan 5-monooxygenase activation protein epsilon)
- LARP1 (La ribonucleoprotein 1, translational regulator)
- C11orf71 (chromosome 11 open reading frame 71)
- CXCR4 (C-X-C motif chemokine receptor 4)
- CYLD (CYLD lysine 63 deubiquitinase)
- ADAMTS8 (ADAM metallopeptidase with thrombospondin type 1 motif 8)
- CD84 (CD84 molecule)
- RGS2 (regulator of G protein signaling 2)
- ARHGAP28 (Rho GTPase activating protein 28)
- SLC19A4P (solute carrier family 19 member 4, pseudogene)
- CALU (calumenin)
- CARMIL1 (capping protein regulator and myosin 1 linker 1)
- ASMTL (acetylserotonin O-methyltransferase like)
- GRM2 (glutamate metabotropic receptor 2)
- DRC4 (dynein regulatory complex subunit 4)
- ACAT2 (acetyl-CoA acetyltransferase 2)
- APMAP (adipocyte plasma membrane associated protein)
- APC2 (APC regulator of Wnt signaling pathway 2)
- GJA5 (gap junction protein alpha 5)
- FGF5 (fibroblast growth factor 5)
- HCN2 (hyperpolarization activated cyclic nucleotide gated potassium and sodium channel 2)
- ARL4D (ARF like GTPase 4D)
- AKR1B1 (aldo-keto reductase family 1 member B)
- BDH2 (3-hydroxybutyrate dehydrogenase 2)
- SH3BP5 (SH3 domain binding protein 5)
- CCDC59 (coiled-coil domain containing 59)
- CREBL2 (cAMP responsive element binding protein like 2)
- HNRNPUL2 (heterogeneous nuclear ribonucleoprotein U like 2)
- LDB3 (LIM domain binding 3)
- BCLAF1 (BCL2 associated transcription factor 1)
- BRS3 (bombesin receptor subtype 3)
- HNRNPAB (heterogeneous nuclear ribonucleoprotein A/B)
- IKBKE (inhibitor of nuclear factor kappa B kinase subunit epsilon)
- CCND2 (cyclin D2)
- KLHL21 (kelch like family member 21)
- CACNG4 (calcium voltage-gated channel auxiliary subunit gamma 4)
- CDKN1B (cyclin dependent kinase inhibitor 1B)
- CACNA1I (calcium voltage-gated channel subunit alpha1 I)
- RGS10 (regulator of G protein signaling 10)
- DNAH17 (dynein axonemal heavy chain 17)
- P2RY13 (purinergic receptor P2Y13)
- ST6GAL1 (ST6 beta-galactoside alpha-2,6-sialyltransferase 1)
- GTSE1 (G2 and S-phase expressed 1)
- NPR1 (natriuretic peptide receptor 1)
- NPAT (nuclear protein, coactivator of histone transcription)
- DNM2 (dynamin 2)
- JPT2 (Jupiter microtubule associated homolog 2)
- HLA-DMA (major histocompatibility complex, class II, DM alpha)
- GBP1 (guanylate binding protein 1)
- NPR2 (natriuretic peptide receptor 2)
- PTPRF (protein tyrosine phosphatase receptor type F)
- DTNA (dystrobrevin alpha)
- APBB2 (amyloid beta precursor protein binding family B member 2)
- PRCP (prolylcarboxypeptidase)
- AGFG2 (ArfGAP with FG repeats 2)
- DNAJB4 (DnaJ heat shock protein family (Hsp40) member B4)
- GABRR2 (gamma-aminobutyric acid type A receptor subunit rho2)
- BIRC7 (baculoviral IAP repeat containing 7)
